Set: PTPRZ1
Organism: Homo sapiens
Source: Harmonizome dataset CM4AI KOLF21J CRISPRi Gene Perturbation Atlas
Set type: gene perturbation
Association: gene-gene perturbation associations by differential expression of gene A following perturbation of gene B
Measurement: gene expression by RNA-seq
protein tyrosine phosphatase, receptor-type, Z polypeptide 1. This gene encodes a member of the receptor protein tyrosine phosphatase family. Expression of this gene is restricted to the central nervous system (CNS), and it may be involved in the regulation of specific developmental processes in the CNS. Alternatively spliced transcript variants encoding different isoforms have been described for this gene. [provided by RefSeq, May 2011] (NCBI Entrez Gene Database, 5803)

Increased expression (264):
KNG1, SFXN3, SPINT3, PECAM1, TCAF2, OTUD6A, STRA8, CA7, HAS1, SFTPD, PTGER1, GLRA3, RGPD3, CIITA, SLC30A6, ENTHD1, OR51A7, PRICKLE4, TMEM151A, HES3, AZGP1, C8orf48, CXorf65, DUSP10, LRRC56,
FFAR4, PAX5, KCNIP3, MEIKIN, HIC1, SLC22A7, FAM9B, MIXL1, FGF7, ZNF561, ST8SIA4, FAM81B, GRM6, WFDC11, KRTAP13-4, ISLR2, ABCA4, THEMIS, SHE, GNRH1, HBZ, SLC37A2, TAS2R19, LGALS4, OVCH2,
HMX3, ETV2, CRYAA, OIT3, TNFSF9, ANKRD30B, LIPH, LOC124900192, ZNF726, ST6GALNAC1, AANAT, ZNF227, AHNAK2, APOBEC3H, ACSL5, DOK2, TSPAN8, ABO, C4orf50, MROH5, TGIF1, ELFN1, CATSPERT, OR2I1, THSD8,
LIPT2-AS1, GREP1, CFAP73, MPIG6B, MINAR1, DNAI7, MARCHF2, STYXL2, ELOA, ZNF684, WNT9B, ACTL10, ATP13A5, RS1, DNAI2, TAS2R31, PLVAP, HRH4, ZACN, PLEK, UCN, ZNF492, COLEC10, SLFN14, PCDHA2,
LRRC73, PLEK2, GTSF1, OR10K2, CCR9, C6orf118, MYH13, OVOL3, GGACT, AXDND1, TUBA3E, TLE6, TRH, APLNR, KLF5, WFDC1, CALHM3, LAIR1, CD52, NPHS2, CPA3, APOC4, TEKT5, DHH, GRIN3B,
KLF2, CXCR4, SHOX2, MRLN, CNTF, DNAH12, NLRC3, LCT, EHF, UBQLNL, SYNE3, BTNL8, PABPC4L, CER1, KLK7, MESP1, ESPNL, GBX1, DRC7, TEX29, ITCH, MB, PSMB3, SLC36A2, GOLGA8H,
GOLGA8R, LRRC26, KCNA2, PLA2G2C, CT55, TF, PDCD1LG2, AGAP2, PENK, DAW1, MZB1, AKR7A3, SLC25A31, EXD1, SERPINB4, LY6G6C, HSPB9, TMEM88, GNG8, GCSAML, PTCRA, ADAM29, AQP1, PPP1R3G, LRRC74A,
ACSM5, FZD1, MAGEA9B, POTEJ, MC5R, OR3A3, HEPACAM, CYP4Z1, POPDC2, SHMT1, PCDHGB5, KCNK3, APOL3, ICAM2, PATE1, CD109, RSKR, KIAA1586, NCOA4, USP31, TMEM196, PXDC1, PPTC7, PCDHAC1, CDH22,
C22orf15, ALPK1, MCMDC2, SLA2, ATP5MC3, ACTR5, NCLN, IDO2, FSD2, RNPEP, TOMM40L, TMEFF2, MAPK7, GFM2, ARHGAP44, ERRFI1, NFIB, BLOC1S2, ZNF425, SPTBN1, MVB12B, PDE4A, HSF2, EIF3B, GNPDA2,
LLGL2, RGL2, HIRIP3, TCEAL9, SPTSSA, ADAT1, ZNF26, LNPK, ZNF519, KIF20A, EMP2, MXRA8, CCT3, GCH1, TAFA1, PRP4K, TRIM3, DOCK1, SPDYA, BCL2L12, C17orf114, CCDC18, SUSD6, KRABD5, ACAP2,
NMD3, CSPP1, BRI3BP, IER3, NUP43, NTHL1, RIC8B, APBB1, KCNH1, SPTBN4, TP53I13, KIF11, TDRD12, MED19

Decreased expression (137):
- ALG8 (ALG8 alpha-1,3-glucosyltransferase)
- CHSY1 (chondroitin sulfate synthase 1)
- METTL24 (methyltransferase like 24)
- CDH18 (cadherin 18)
- LIX1L (limb and CNS expressed 1 like)
- ERBB2 (erb-b2 receptor tyrosine kinase 2)
- C9orf72 (C9orf72-SMCR8 complex subunit)
- GAB1 (GRB2 associated binding protein 1)
- MED27 (mediator complex subunit 27)
- DHX58 (DExH-box helicase 58)
- PTPRZ1 (protein tyrosine phosphatase receptor type Z1)
- NCMAP (non-compact myelin associated protein)
- AP1S2 (adaptor related protein complex 1 subunit sigma 2)
- ERN2 (endoplasmic reticulum to nucleus signaling 2)
- DPYD (dihydropyrimidine dehydrogenase)
- PPP1R3D (protein phosphatase 1 regulatory subunit 3D)
- INCA1 (inhibitor of CDK, cyclin A1 interacting protein 1)
- RAPH1 (Ras association (RalGDS/AF-6) and pleckstrin homology domains 1)
- H4C9 (H4 clustered histone 9)
- UROS (uroporphyrinogen III synthase)
- PDK2 (pyruvate dehydrogenase kinase 2)
- PLAC1 (placenta associated 1)
- PGBD2 (piggyBac transposable element derived 2)
- ACP3 (acid phosphatase 3)
- EPM2A (EPM2A glucan phosphatase, laforin)
- SH3BP5L (SH3 binding domain protein 5 like)
- RAB33B (RAB33B, member RAS oncogene family)
- RNF19B (ring finger protein 19B)
- B3GNT9 (UDP-GlcNAc:betaGal beta-1,3-N-acetylglucosaminyltransferase 9)
- CSMD3 (CUB and Sushi multiple domains 3)
- TUBB1 (tubulin beta 1 class VI)
- CRYGS (crystallin gamma S)
- ARSA (arylsulfatase A)
- PTGER3 (prostaglandin E receptor 3)
- KCNE5 (potassium voltage-gated channel subfamily E regulatory subunit 5)
- LONRF2 (LON peptidase N-terminal domain and ring finger 2)
- CRIP2 (cysteine rich protein 2)
- YY2 (YY2 transcription factor)
- KYNU (kynureninase)
- LMO2 (LIM domain only 2)
- OR10A2 (olfactory receptor family 10 subfamily A member 2)
- MUSTN1 (musculoskeletal, embryonic nuclear protein 1)
- ANKRD42-DT (ANKRD42 divergent transcript)
- GPR34 (G protein-coupled receptor 34)
- LAT (linker for activation of T cells)
- PNMA8B (PNMA family member 8B)
- SPACA9 (sperm acrosome associated 9)
- SPACDR (sperm acrosome developmental regulator)
- IQCN (IQ motif containing N)
- NPIPB7 (nuclear pore complex interacting protein family member B7)
- HAL (histidine ammonia-lyase)
- RNF113B (ring finger protein 113B)
- CRLF2 (cytokine receptor like factor 2)
- ZNF816 (zinc finger protein 816)
- UPB1 (beta-ureidopropionase 1)
- KREMEN2 (kringle containing transmembrane protein 2)
- PDE6C (phosphodiesterase 6C)
- HMGCLL1 (3-hydroxy-3-methylglutaryl-CoA lyase like 1)
- TMEM229A (transmembrane protein 229A)
- ZIC4 (Zic family zinc finger 4)
- PVALEF (parvalbumin like EF-hand containing)
- CORO6 (coronin 6)
- A1CF (APOBEC1 complementation factor)
- SLC11A1 (solute carrier family 11 member 1)
- UPK1A (uroplakin 1A)
- MAPK11 (mitogen-activated protein kinase 11)
- ZGLP1 (zinc finger GATA like protein 1)
- SLC22A31 (solute carrier family 22 member 31)
- ATF6B (activating transcription factor 6 beta)
- PXT1 (peroxisomal testis enriched protein 1)
- DPH1 (diphthamide biosynthesis 1)
- TSNAXIP1 (translin associated factor X interacting protein 1)
- CHRNB4 (cholinergic receptor nicotinic beta 4 subunit)
- PSD4 (pleckstrin and Sec7 domain containing 4)
- GOLGA8T (golgin A8 family member T)
- ADAP1 (ArfGAP with dual PH domains 1)
- HYOU1 (hypoxia up-regulated 1)
- PPP2R5A (protein phosphatase 2 regulatory subunit B'alpha)
- LRRC20 (leucine rich repeat containing 20)
- VOPP1 (VOPP1 WW domain binding protein)
- HMOX1 (heme oxygenase 1)
- FAM241A (family with sequence similarity 241 member A)
- CSNK1D (casein kinase 1 delta)
- KANTR (KANTR integral membrane protein)
- ZNF721 (zinc finger protein 721)
- EFNB3 (ephrin B3)
- SOX7 (SRY-box transcription factor 7)
- COL28A1 (collagen type XXVIII alpha 1 chain)
- ACVR1C (activin A receptor type 1C)
- KCNAB1 (potassium voltage-gated channel subfamily A regulatory beta subunit 1)
- YRDC (yrdC N6-threonylcarbamoyltransferase domain containing)
- EXOG (exo/endonuclease G)
- OXCT1 (3-oxoacid CoA-transferase 1)
- CEP250 (centrosomal protein 250)
- SYNGAP1 (synaptic Ras GTPase activating protein 1)
- PSMC5 (proteasome 26S subunit, ATPase 5)
- ZNF157 (zinc finger protein 157)
- CRTC3 (CREB regulated transcription coactivator 3)
- TMEM178B (transmembrane protein 178B)
- ICOSLG (inducible T cell costimulator ligand)
- NAIF1 (nuclear apoptosis inducing factor 1)
- PRORP (protein only RNase P catalytic subunit)
- GTF2F2 (general transcription factor IIF subunit 2)
- FUT8 (fucosyltransferase 8)
- RGS16 (regulator of G protein signaling 16)
- WNT3 (Wnt family member 3)
- ABHD18 (abhydrolase domain containing 18)
- MPZL3 (myelin protein zero like 3)
- RASGEF1A (RasGEF domain family member 1A)
- ZFR2 (zinc finger RNA binding protein 2)
- RBBP8 (RB binding protein 8, endonuclease)
- YY1 (YY1 transcription factor)
- RALB (RAS like proto-oncogene B)
- MPHOSPH8 (M-phase phosphoprotein 8)
- KIAA2013 (KIAA2013)
- ATG101 (autophagy related 101)
- GRAMD2B (GRAM domain containing 2B)
- SLC9B2 (solute carrier family 9 member B2)
- IGFBP4 (insulin like growth factor binding protein 4)
- BSG (basigin (Ok blood group))
- EPHA3 (EPH receptor A3)
- GABRB3 (gamma-aminobutyric acid type A receptor subunit beta3)
- EPHB6 (EPH receptor B6)
- ZNF675 (zinc finger protein 675)
- KCNK17 (potassium two pore domain channel subfamily K member 17)
- B4GALNT4 (beta-1,4-N-acetyl-galactosaminyltransferase 4)
- ZNF267 (zinc finger protein 267)
- WDR77 (WD repeat domain 77)
- CAMKV (CaM kinase like vesicle associated)
- PCYT1B (phosphate cytidylyltransferase 1B, choline)
- ADAM32 (ADAM metallopeptidase domain 32)
- HTATSF1 (HIV-1 Tat specific factor 1)
- GBGT1 (globoside alpha-1,3-N-acetylgalactosaminyltransferase 1 (FORS blood group))
- NIPSNAP3A (nipsnap homolog 3A)
- ARMCX4 (armadillo repeat containing X-linked 4)
- ABCF3 (ATP binding cassette subfamily F member 3)
- FKRP (fukutin related protein)
